Gene list: Clobetasol propionate_AN3 CA
Species: Homo sapiens
Database: Harmonizome dataset Tahoe Therapeutics Tahoe 100M Perturbation Atlas
Description: Clobetasol propionate perturbation in AN3 CA cell line (Tahoe Therapeutics)
Set type: drug perturbation
Association: gene-drug perturbation associations by differential expression of gene following drug perturbation
Measurement: gene expression by RNA-seq

Increased expression (100):
MEST, HNRNPA2B1, PABPC1, MEOX2, SSBP2, CALR, RANBP17, SFPQ, RNF145, MKI67, EPB41L2, FCHSD2, HSP90AB1, SREK1, EGFR, MATR3, HSP90B1, RBM39, HOXA3, BOC, TOP2B, KDM6A, UTRN, PRKN, BTAF1,
PCBP2, SMC1A, RAD51B, PCDH7, XPO1, ELOVL5, ZNF292, PSMD14, OGA, PELI1, DIAPH3, GOLM2, TRA2B, FAM120B, CHD1, SEMA6A, DYRK1A, ASPM, DSCAM, HNRNPH3, YBX1, MKLN1, GSE1, CBX5, TIAL1,
HNRNPH1, ACSL3, HNRNPU, ARL15, PTEN, MIER1, AKAP9, PTK2, NIPBL, TRIP12, TCERG1, SUCO, ZNF608, ID2, SMARCA1, ITGAV, VWA8, LUC7L2, PPP2R2A, FGFR2, KIF11, PDIA3, DNAJC5, WDFY3, RAD21,
GSK3B, KMT2A, BLTP1, ZNF148, CAMTA1, TBC1D12, NCKAP1, TXNRD1, SON, PRKDC, HNRNPDL, APLP2, LRRFIP2, UBE3A, CD2AP, SCAF4, DDX46, DOCK3, RYBP, APP, CEP192, WDR43, TBC1D5, DMXL1, ALDH1A2

Decreased expression (100):
- PRKG1 (protein kinase cGMP-dependent 1)
- VIM (vimentin)
- SOX4 (SRY-box transcription factor 4)
- SCD (stearoyl-CoA desaturase)
- CADM2 (cell adhesion molecule 2)
- MGP (matrix Gla protein)
- GBE1 (1,4-alpha-glucan branching enzyme 1)
- GAPDH (glyceraldehyde-3-phosphate dehydrogenase)
- B3GALT1 (beta-1,3-galactosyltransferase 1)
- TEAD1 (TEA domain transcription factor 1)
- FNDC3B (fibronectin type III domain containing 3B)
- IER3 (immediate early response 3)
- IMMP2L (inner mitochondrial membrane peptidase subunit 2)
- TRIO (trio Rho guanine nucleotide exchange factor)
- ACTG1 (actin gamma 1)
- PTMA (prothymosin alpha)
- WSB1 (WD repeat and SOCS box containing 1)
- MYOF (myoferlin)
- TMSB10 (thymosin beta 10)
- HMGA2 (high mobility group AT-hook 2)
- FGFR1 (fibroblast growth factor receptor 1)
- MAP1B (microtubule associated protein 1B)
- RPS24 (ribosomal protein S24)
- ZFHX3 (zinc finger homeobox 3)
- RPL34 (ribosomal protein L34)
- RPLP1 (ribosomal protein lateral stalk subunit P1)
- ENO1 (enolase 1)
- SEPTIN11 (septin 11)
- GTF2IRD1 (GTF2I repeat domain containing 1)
- ZMIZ1 (zinc finger MIZ-type containing 1)
- ANO6 (anoctamin 6)
- AGAP1 (ArfGAP with GTPase domain, ankyrin repeat and PH domain 1)
- RPS8 (ribosomal protein S8)
- TSHZ2 (teashirt zinc finger homeobox 2)
- TET1 (tet methylcytosine dioxygenase 1)
- LDHA (lactate dehydrogenase A)
- FLNB (filamin B)
- MICU1 (mitochondrial calcium uptake 1)
- RSU1 (Ras suppressor protein 1)
- HMGA1 (high mobility group AT-hook 1)
- MTHFD1L (methylenetetrahydrofolate dehydrogenase (NADP+ dependent) 1 like)
- RPLP2 (ribosomal protein lateral stalk subunit P2)
- TUBB (tubulin beta class I)
- CUX1 (cut like homeobox 1)
- LPP (LIM domain containing preferred translocation partner in lipoma)
- MXI1 (MAX interactor 1, dimerization protein)
- BNIP3 (BCL2 interacting protein 3)
- RACK1 (receptor for activated C kinase 1)
- MAML3 (mastermind like transcriptional coactivator 3)
- RPL19 (ribosomal protein L19)
- TRPM7 (transient receptor potential cation channel subfamily M member 7)
- RAI1 (retinoic acid induced 1)
- JMJD1C (jumonji domain containing 1C)
- TPT1 (tumor protein, translationally-controlled 1)
- NDRG1 (N-myc downstream regulated 1)
- RPL28 (ribosomal protein L28)
- TULP4 (TUB like protein 4)
- PKM (pyruvate kinase M1/2)
- RPL35A (ribosomal protein L35a)
- SAMD4A (sterile alpha motif domain containing 4A)
- BCOR (BCL6 corepressor)
- PLS3 (plastin 3)
- PLOD2 (procollagen-lysine,2-oxoglutarate 5-dioxygenase 2)
- BMPR2 (bone morphogenetic protein receptor type 2)
- RPS25 (ribosomal protein S25)
- CDK6 (cyclin dependent kinase 6)
- MTUS1 (microtubule associated scaffold protein 1)
- RPL30 (ribosomal protein L30)
- FRMD6 (FERM domain containing 6)
- RPL37 (ribosomal protein L37)
- KDM5B (lysine demethylase 5B)
- SUPT3H (SPT3 homolog, SAGA and STAGA complex component)
- RPS23 (ribosomal protein S23)
- FOXC1 (forkhead box C1)
- ZMYND8 (zinc finger MYND-type containing 8)
- P4HA1 (prolyl 4-hydroxylase subunit alpha 1)
- ITGB1 (integrin subunit beta 1)
- AFF4 (ALF transcription elongation factor 4)
- MMP16 (matrix metallopeptidase 16)
- LOXL2 (lysyl oxidase like 2)
- SMARCC1 (SWI/SNF related BAF chromatin remodeling complex subunit C1)
- IGF2BP2 (insulin like growth factor 2 mRNA binding protein 2)
- RPS6 (ribosomal protein S6)
- RPS13 (ribosomal protein S13)
- RBPJ (recombination signal binding protein for immunoglobulin kappa J region)
- RPS19 (ribosomal protein S19)
- RPS2 (ribosomal protein S2)
- RPS11 (ribosomal protein S11)
- TPI1 (triosephosphate isomerase 1)
- RPL31 (ribosomal protein L31)
- RPL7A (ribosomal protein L7a)
- TPM4 (tropomyosin 4)
- RSL1D1 (ribosomal L1 domain containing 1)
- HSP90AA1 (heat shock protein 90 alpha family class A member 1)
- ACSL4 (acyl-CoA synthetase long chain family member 4)
- RPS27A (ribosomal protein S27a)
- RPS3 (ribosomal protein S3)
- CREM (cAMP responsive element modulator)
- TRIM9 (tripartite motif containing 9)
- NHSL1 (NHS like 1)
